# CPC020 HT29 6H-BRD-K11558771-10.0

Organism: Homo sapiens
Source: Enrichr library LINCS L1000 Chem Pert
Set type: genes differentially expressed after treatment with a drug or compound
Resource: https://clue.io/

Up-regulated or higher (28):
PLS1 ANXA2P1 MEIS3P1 RTN3 CDK10 HLA-DRA PHGDH MIA2 CXCR5 NBR1 CENPS ENSA NCR3 APMAP CCDC144A MIF IFT74 NEU2 CEP68 ACTL7A MVP PTPRC CLU ADD3 MTMR7
DRD1 BNIP3 ITCH

Down-regulated or lower (21):
ASB6, ASGR1, BECN1, CEP57, DEPDC5, DMAC2L, DUSP3, EHD3, FBXO28, FDFT1, FHL2, GABRA4, GDI2, HMBS, NCK2, NUP85, OR7C1, RAC2, TUBB6, ZMIZ1, ZNF10
